# CPC018 A375 6H-u0126-10.0

Organism: Homo sapiens
Source: Enrichr library LINCS L1000 Chem Pert
Set type: genes differentially expressed after treatment with a drug or compound
Resource: https://clue.io/

Up-regulated or higher (34):
- PPP1R12B (protein phosphatase 1 regulatory subunit 12B)
- AGL (amylo-alpha-1,6-glucosidase and 4-alpha-glucanotransferase)
- ZNF862 (zinc finger protein 862)
- CCDC92 (coiled-coil domain containing 92)
- PTK2B (protein tyrosine kinase 2 beta)
- CIB2 (calcium and integrin binding family member 2)
- DNAJC9 (DnaJ heat shock protein family (Hsp40) member C9)
- PIK3R3 (phosphoinositide-3-kinase regulatory subunit 3)
- NFIB (nuclear factor I B)
- HESX1 (HESX homeobox 1)
- AKAP13 (A-kinase anchoring protein 13)
- HSPH1 (heat shock protein family H (Hsp110) member 1)
- CENPN (centromere protein N)
- HACD3 (3-hydroxyacyl-CoA dehydratase 3)
- PAFAH1B3 (platelet activating factor acetylhydrolase 1b catalytic subunit 3)
- EBP (EBP cholestenol delta-isomerase)
- ATG13 (autophagy related 13)
- BTBD7 (BTB domain containing 7)
- CYP4B1 (cytochrome P450 family 4 subfamily B member 1)
- DKC1 (dyskerin pseudouridine synthase 1)
- SNHG20 (small nucleolar RNA host gene 20)
- NR1H2 (nuclear receptor subfamily 1 group H member 2)
- CBLB (Cbl proto-oncogene B)
- GOLGB1 (golgin B1)
- DICER1 (dicer 1, ribonuclease III)
- FLT1 (fms related receptor tyrosine kinase 1)
- EHD1 (EH domain containing 1)
- GNL3L (G protein nucleolar 3 like)
- CDKL3 (cyclin dependent kinase like 3)
- MELK (maternal embryonic leucine zipper kinase)
- CD4 (CD4 molecule)
- OXCT1 (3-oxoacid CoA-transferase 1)
- RASA1 (RAS p21 protein activator 1)
- BABAM2 (BRISC and BRCA1 A complex member 2)

Down-regulated or lower (100):
ABCA5 ABCA6 ACSBG1 ADAM12 ADAMTS7 AKIRIN2-AS1 AKR1A1 AKR1B1 AKT1 ALG12 ALX3 AMACR AMFR APMAP APPBP2 ARHGAP19 ARHGAP25 ARIH1 ASIC2 ASPH ATP11A ATP2B1 ATP2C1 ATXN10 BAHCC1
BBIP1 BHLHE40 CA4 CACNB1 CAPG CARMIL1 CCL18 CCL5 CCPG1 CCR9 CD22 CDC14B CDC40 CDKN2D CENPS CEP68 CHMP1B CHMP6 CLDN15 CLU CNOT6 CNPY2 CPSF7 CTBP2 CTNNAL1
CYP51A1 DKK3 DLEC1 DMWD DTNA DTX2 EHMT1 ENDOU ENPP1 ENSA EPHA2 EPHA3 EPOR FAM149B1 FAM153A GFPT2 GNA11 GPATCH1 GTF3C2 HAVCR1 HDAC6 HLA-DMA HLA-DRA HNRNPAB HNRNPH2
HSD17B11 HUS1 IL1R1 IL4R JPT2 KCNJ16 LINC01565 MIA2 MICALL1 NALF1 NNT PIGF PLEKHH3 PPIL2 PPP1CA PTPN1 RAB11FIP2 RUVBL1 SH3BP5 SLC14A2 SMC3 SMNDC1 TMEM230 UBE2C URI1
